Organism: Homo sapiens
Source: Enrichr library LINCS L1000 Chem Pert
Set type: genes differentially expressed after treatment with a drug or compound
Resource: https://clue.io/

Up-regulated or higher (98):
CASP6, ALMS1, PHKB, DYRK1B, EN2, KDM3A, ALDH6A1, KCTD5, CAMK2B, CD40, VAMP4, ARL6IP1, ZNHIT2, CCL25, AKAP13, HSD17B11, ITGB1BP1, ZNF862, DNAH9, PHGDH, KLHL21, WDR26, CD4, CLEC1B, APOE,
STIMATE, ST3GAL6, ALDOA, CDHR1, MPC2, VWA7, ASGR2, HCG4B, CIB2, TALDO1, RRN3, SNCA, FMO2, FSTL3, BEX4, C9orf40, IGHM, RNH1, TCERG1, REX1BD, ALDH9A1, BRCA2, MPIG6B, EN1, ATP11B,
SLC11A2, ADH5, SLC27A3, ERLIN1, AURKA, FEZ2, DNAJC22, CREB1, CLDN7, CENPC, CEP83, TBC1D31, DICER1, DTX3, DHRS2, JPT2, HLTF, TGFB3, HNF4G, BHLHE40, AOX1, HSPH1, CYP2W1, CRISP3, HDGFL3,
CYLD, GAR1, H3C11, ZNF586, CACYBP, CETN2, DNASE2, OR10J1, CDK19, C5, HSP90B1, GINS2, ALDH3A2, PACSIN2, ARHGAP35, TANC2, ARHGAP33, MELK, CDH3, HLF, REG1CP, CCND1, EIF2S2

Down-regulated or lower (60):
- ABHD2 (abhydrolase domain containing 2, acylglycerol lipase)
- ADRA1A (adrenoceptor alpha 1A)
- APOA1 (apolipoprotein A1)
- ARAP2 (ArfGAP with RhoGAP domain, ankyrin repeat and PH domain 2)
- ASXL2 (ASXL transcriptional regulator 2)
- ATF4 (activating transcription factor 4)
- AVEN (apoptosis and caspase activation inhibitor)
- BBIP1 (BBSome interacting protein 1)
- BCAR3 (BCAR3 adaptor protein, NSP family member)
- BLTP1 (bridge-like lipid transfer protein family member 1)
- C6orf62 (chromosome 6 open reading frame 62)
- CACNA1I (calcium voltage-gated channel subunit alpha1 I)
- CD8B (CD8 subunit beta)
- CDK1 (cyclin dependent kinase 1)
- CDK10 (cyclin dependent kinase 10)
- CHD3 (chromodomain helicase DNA binding protein 3)
- CLEC4E (C-type lectin domain family 4 member E)
- COL4A1 (collagen type IV alpha 1 chain)
- CPNE6 (copine 6)
- CRB1 (crumbs cell polarity complex component 1)
- CTRB2 (chymotrypsinogen B2)
- DNASE1L1 (deoxyribonuclease 1 like 1)
- DRD1 (dopamine receptor D1)
- DSP (desmoplakin)
- DTNA (dystrobrevin alpha)
- DYRK3 (dual specificity tyrosine phosphorylation regulated kinase 3)
- ECEL1 (endothelin converting enzyme like 1)
- EHMT1 (euchromatic histone lysine methyltransferase 1)
- EI24 (EI24 autophagy associated transmembrane protein)
- ELAVL1 (ELAV like RNA binding protein 1)
- ELK4 (ETS transcription factor ELK4)
- EXOSC4 (exosome component 4)
- FAM234B (family with sequence similarity 234 member B)
- FGA (fibrinogen alpha chain)
- GNL3L (G protein nucleolar 3 like)
- GPRASP3 (G protein-coupled receptor associated sorting protein family member 3)
- GTF2E2 (general transcription factor IIE subunit 2)
- HAUS7 (HAUS augmin like complex subunit 7)
- HAVCR1 (hepatitis A virus cellular receptor 1)
- HBS1L (HBS1 like translational GTPase)
- HTR5A (5-hydroxytryptamine receptor 5A)
- IFNA2 (interferon alpha 2)
- IFT122 (intraflagellar transport 122)
- IL13RA1 (interleukin 13 receptor subunit alpha 1)
- IL16 (interleukin 16)
- IPO7 (importin 7)
- KIFBP (kinesin family binding protein)
- KLHL20 (kelch like family member 20)
- LIG3 (DNA ligase 3)
- MAP2K2 (mitogen-activated protein kinase kinase 2)
- MAP4K4 (mitogen-activated protein kinase kinase kinase kinase 4)
- MEIS3P1 (Meis homeobox 3 pseudogene 1)
- MT1G (metallothionein 1G)
- MTMR7 (myotubularin related protein 7)
- NBR1 (NBR1 autophagy cargo receptor)
- NCR3 (natural cytotoxicity triggering receptor 3)
- PYY (peptide YY)
- TAF6 (TATA-box binding protein associated factor 6)
- ULK2 (unc-51 like autophagy activating kinase 2)
- XBP1 (X-box binding protein 1)

Gene set: CPC020 A549 6H-BRD-A49848186-10.0
